# sirolimus-1183

Organism: Homo sapiens
Source: Harmonizome dataset CMAP Signatures of Differentially Expressed Genes for Small Molecules
Set type: small molecule perturbation
Association: gene-small molecule associations by differential expression of gene following small molecule perturbation
Measurement: gene expression by microarray

Increased expression (100):
ACOX2, ACTA2, ACVR2A, AGPAT4, AMIGO2, ANKFY1, ANKRD40, AREG, ARHGDIA, ARHGEF11, BIRC3, CD300C, CD59, CDC25C, CDK20, CES3, CPVL, CREM, CSF2RA, CXCR3, DBT, DDAH2, DNAJA4, DTNA, DTX2P1-UPK3BP1-PMS2P11,
EGR3, EIF1, ELL2, FCER2, FCMR, FPGS, GK, GSDMD, IDS, IL1R1, IL24, KIAA0753, KLF6, KLHL24, LAMP1, MAP2K3, MAX, MCL1, MFSD11, MIIP, MYBBP1A, NAB2, NECTIN2, NR4A1, NR4A2,
NR4A3, NTSR1, OCEL1, OTULINL, PARD3, PBXIP1, PCDH12, PDE4B, PDE4D, PDLIM1, PDLIM2, PHACTR2, PLCB3, PMS2P3, PRKACA, PTGER4, PTPRN2, PVR, PYGB, RAD52, RASGRP2, RHBDF2, RHOB, RIN3, RTF1,
S1PR4, SEC14L1, SHPK, SIGLEC7, SIRT5, SLAMF7, SLC16A3, SLC66A1, SNAPC5, SOS2, SPATA2, SRD5A1, ST6GALNAC4, STK16, STS, SULT1A2, TFAP4, THBS1, TLR8, TMT1A, TULP3, TWF1, VWA1, ZNF609, ZSCAN18

Decreased expression (99):
- ABL1 (ABL proto-oncogene 1, non-receptor tyrosine kinase)
- ADAM23 (ADAM metallopeptidase domain 23)
- ANKRD28 (ankyrin repeat domain 28)
- APOL6 (apolipoprotein L6)
- ARFGAP1 (ARF GTPase activating protein 1)
- ARID3B (AT-rich interaction domain 3B)
- ARID5A (AT-rich interaction domain 5A)
- ASTE1 (asteroid structure-specific endonuclease 1)
- BICRA (BRD4 interacting chromatin remodeling complex associated protein)
- CCDC186 (coiled-coil domain containing 186)
- CCDC25 (coiled-coil domain containing 25)
- CCNJ (cyclin J)
- CHAC1 (ChaC glutathione specific gamma-glutamylcyclotransferase 1)
- CHMP1A (charged multivesicular body protein 1A)
- CKB (creatine kinase B)
- CLSPN (claspin)
- CRIP1 (cysteine rich protein 1)
- CYSLTR1 (cysteinyl leukotriene receptor 1)
- DDN (dendrin)
- DHX57 (DExH-box helicase 57)
- DNM1 (dynamin 1)
- DNMT3B (DNA methyltransferase 3 beta)
- DTX4 (deltex E3 ubiquitin ligase 4)
- EDEM2 (ER degradation enhancing alpha-mannosidase like protein 2)
- FAM184A (family with sequence similarity 184 member A)
- FKBPL (FKBP prolyl isomerase like)
- GBF1 (golgi brefeldin A resistant guanine nucleotide exchange factor 1)
- GNG7 (G protein subunit gamma 7)
- GNL3LP1 (G protein nucleolar 3 like pseudogene 1)
- GTPBP6 (GTP binding protein 6)
- HIRA (histone cell cycle regulator)
- HSPA4L (heat shock protein family A (Hsp70) member 4 like)
- IDI2-AS1 (IDI2 antisense RNA 1)
- IFI6 (interferon alpha inducible protein 6)
- IFIT1 (interferon induced protein with tetratricopeptide repeats 1)
- ITPKB (inositol-trisphosphate 3-kinase B)
- LINC00597 (long independently transcribed non-coding RNA 597)
- LINS1 (lines homolog 1)
- LRCH3 (leucine rich repeats and calponin homology domain containing 3)
- MACO1 (macoilin 1)
- MAP3K20 (mitogen-activated protein kinase kinase kinase 20)
- METTL1 (methyltransferase 1, tRNA methylguanosine)
- NAA16 (N-alpha-acetyltransferase 16, NatA auxiliary subunit)
- NCS1 (neuronal calcium sensor 1)
- NOL12 (nucleolar protein 12)
- NSMF (NMDA receptor synaptonuclear signaling and neuronal migration factor)
- OPA3 (outer mitochondrial membrane lipid metabolism regulator OPA3)
- OR7E156P (olfactory receptor family 7 subfamily E member 156 pseudogene)
- ORAI3 (ORAI calcium release-activated calcium modulator 3)
- PAK1IP1 (PAK1 interacting protein 1)
- PCK2 (phosphoenolpyruvate carboxykinase 2, mitochondrial)
- PCSK7 (proprotein convertase subtilisin/kexin type 7)
- PHKG2 (phosphorylase kinase catalytic subunit gamma 2)
- PIEZO1 (piezo type mechanosensitive ion channel component 1 (Er blood group))
- PIK3C2B (phosphatidylinositol-4-phosphate 3-kinase catalytic subunit type 2 beta)
- POLH (DNA polymerase eta)
- PRKAR2B (protein kinase cAMP-dependent type II regulatory subunit beta)
- PTCD1 (pentatricopeptide repeat domain 1)
- PTOV1 (PTOV1 extended AT-hook containing adaptor protein)
- PUS1 (pseudouridine synthase 1)
- PUS7L (pseudouridine synthase 7 like)
- QTRT1 (queuine tRNA-ribosyltransferase catalytic subunit 1)
- RAB3IL1 (RAB3A interacting protein like 1)
- RAD54L2 (RAD54 like 2)
- RIGI (RNA sensor RIG-I)
- RNF31 (ring finger protein 31)
- RPL13P5 (ribosomal protein L13 pseudogene 5)
- RSPH14 (radial spoke head 14 homolog)
- RTL10 (retrotransposon Gag like 10)
- RTL8C (retrotransposon Gag like 8C)
- SAMD9 (sterile alpha motif domain containing 9)
- SERINC5 (serine incorporator 5)
- SIDT1 (SID1 transmembrane family member 1)
- SLC1A5 (solute carrier family 1 member 5)
- SLC29A2 (solute carrier family 29 member 2)
- SLC9A1 (solute carrier family 9 member A1)
- SND1-IT1 (SND1 intronic transcript 1)
- SPATA2L (spermatogenesis associated 2 like)
- SPATS2 (spermatogenesis associated serine rich 2)
- SRD5A3 (steroid 5 alpha-reductase 3)
- STC2 (stanniocalcin 2)
- TERT (telomerase reverse transcriptase)
- TEX10 (testis expressed 10)
- TGFBRAP1 (transforming growth factor beta receptor associated protein 1)
- THBS4 (thrombospondin 4)
- TM7SF2 (transmembrane 7 superfamily member 2)
- TMEM134 (transmembrane protein 134)
- TRMT61A (tRNA methyltransferase 61A)
- TUBA3C (tubulin alpha 3c)
- TWIST1 (twist family bHLH transcription factor 1)
- UNKL (unk like zinc finger)
- USB1 (U6 snRNA biogenesis phosphodiesterase 1)
- USP5 (ubiquitin specific peptidase 5)
- VANGL1 (VANGL planar cell polarity protein 1)
- ZDHHC11 (zDHHC palmitoyltransferase 11)
- ZMAT3 (zinc finger matrin-type 3)
- ZNF408 (zinc finger protein 408)
- ZNF552 (zinc finger protein 552)
- ZNF747 (zinc finger protein 747)
